CPC006 HEPG2 6H-mst- 312-11.1
Homo sapiens, Enrichr library LINCS L1000 Chem Pert

Set type: genes differentially expressed after treatment with a drug or compound
Resource: https://clue.io/

Up-regulated or higher (55):
- AASS (aminoadipate-semialdehyde synthase)
- ABCA4 (ATP binding cassette subfamily A member 4)
- ACVR1 (activin A receptor type 1)
- ADH5 (alcohol dehydrogenase 5 (class III), chi polypeptide)
- APOE (apolipoprotein E)
- ARG2 (arginase 2)
- ARHGEF6 (Rac/Cdc42 guanine nucleotide exchange factor 6)
- ATRX (ATRX chromatin remodeler)
- BBS7 (Bardet-Biedl syndrome 7)
- BIRC2 (baculoviral IAP repeat containing 2)
- CACTIN (cactin, spliceosome C complex subunit)
- CALU (calumenin)
- CARMIL1 (capping protein regulator and myosin 1 linker 1)
- CASP10 (caspase 10)
- CEP76 (centrosomal protein 76)
- CERS4 (ceramide synthase 4)
- CHD3 (chromodomain helicase DNA binding protein 3)
- CLCNKB (chloride voltage-gated channel Kb)
- CLDN7 (claudin 7)
- CMPK1 (cytidine/uridine monophosphate kinase 1)
- COX7C (cytochrome c oxidase subunit 7C)
- CPNE3 (copine 3)
- CTSS (cathepsin S)
- CYP1A1 (cytochrome P450 family 1 subfamily A member 1)
- DDR1 (discoidin domain receptor tyrosine kinase 1)
- DDX17 (DEAD-box helicase 17)
- DHRS12 (dehydrogenase/reductase 12)
- DLEC1 (DLEC1 cilia and flagella associated protein)
- DSP (desmoplakin)
- ELK4 (ETS transcription factor ELK4)
- ERAL1 (Era like 12S mitochondrial rRNA chaperone 1)
- FAIM (Fas apoptotic inhibitory molecule)
- FLJ11292
- FLJ42627 (uncharacterized LOC645644)
- GADD45B (growth arrest and DNA damage inducible beta)
- GPAA1 (glycosylphosphatidylinositol anchor attachment 1)
- GRN (granulin precursor)
- GTF2H3 (general transcription factor IIH subunit 3)
- HSPA13 (heat shock protein family A (Hsp70) member 13)
- IGFBP1 (insulin like growth factor binding protein 1)
- ITPK1 (inositol-tetrakisphosphate 1-kinase)
- KIF5C (kinesin family member 5C)
- NOX4 (NADPH oxidase 4)
- NTRK2 (neurotrophic receptor tyrosine kinase 2)
- NUMA1 (nuclear mitotic apparatus protein 1)
- PKIG (cAMP-dependent protein kinase inhibitor gamma)
- PLXNC1 (plexin C1)
- PPP1R7 (protein phosphatase 1 regulatory subunit 7)
- PRAMEF11 (PRAME family member 11)
- RAP1GAP (RAP1 GTPase activating protein)
- RUSF1 (RUS family member 1)
- SGF29 (SAGA complex associated factor 29)
- SLC5A6 (solute carrier family 5 member 6)
- TLCD3A (TLC domain containing 3A)
- XPO7 (exportin 7)

Down-regulated or lower (50):
- P2RY13 (purinergic receptor P2Y13)
- L1CAM (L1 cell adhesion molecule)
- OPRM1 (opioid receptor mu 1)
- MAMLD1 (mastermind like domain containing 1)
- NRP1 (neuropilin 1)
- GPATCH3 (G-patch domain containing 3)
- CDK10 (cyclin dependent kinase 10)
- NQO2 (N-ribosyldihydronicotinamide:quinone dehydrogenase 2)
- MOG (myelin oligodendrocyte glycoprotein)
- TMT1A (thiol methyltransferase 1A)
- PTCD1 (pentatricopeptide repeat domain 1)
- LRPAP1 (LDL receptor related protein associated protein 1)
- ETFB (electron transfer flavoprotein subunit beta)
- NPRL3 (NPR3 like, GATOR1 complex subunit)
- CFAP298 (cilia and flagella associated protein 298)
- COG7 (component of oligomeric golgi complex 7)
- HAX1 (HCLS1 associated protein X-1)
- TGM2 (transglutaminase 2)
- PKLR (pyruvate kinase L/R)
- PPP2R5B (protein phosphatase 2 regulatory subunit B'beta)
- FGFR2 (fibroblast growth factor receptor 2)
- PMEPA1 (prostate transmembrane protein, androgen induced 1)
- BSPRY (B-box and SPRY domain containing)
- PSMD10 (proteasome 26S subunit, non-ATPase 10)
- ALDH9A1 (aldehyde dehydrogenase 9 family member A1)
- ELL2 (elongation factor for RNA polymerase II 2)
- TM4SF1 (transmembrane 4 L six family member 1)
- DDR2 (discoidin domain receptor tyrosine kinase 2)
- NUP93 (nucleoporin 93)
- ATP6V1D (ATPase H+ transporting V1 subunit D)
- C1orf54 (chromosome 1 open reading frame 54)
- DNAJB6 (DnaJ heat shock protein family (Hsp40) member B6)
- ECEL1 (endothelin converting enzyme like 1)
- FOXM1 (forkhead box M1)
- IPO9 (importin 9)
- LOX (lysyl oxidase)
- AGPAT1 (1-acylglycerol-3-phosphate O-acyltransferase 1)
- DUT (deoxyuridine triphosphatase)
- IGHM (immunoglobulin heavy constant mu)
- PTMA (prothymosin alpha)
- ARID4B (AT-rich interaction domain 4B)
- CLEC1B (C-type lectin domain family 1 member B)
- BAD (BCL2 associated agonist of cell death)
- SOS2 (SOS Ras/Rho guanine nucleotide exchange factor 2)
- CYP2C9 (cytochrome P450 family 2 subfamily C member 9)
- RPIA (ribose 5-phosphate isomerase A)
- CCHCR1 (coiled-coil alpha-helical rod protein 1)
- CREB3L1 (cAMP responsive element binding protein 3 like 1)
- COL11A2 (collagen type XI alpha 2 chain)
- CORO1A (coronin 1A)
